Organism: Homo sapiens
Source: Enrichr library RummaGEO DrugPerturbations 2025
Set type: genes differentially expressed after treatment with a drug or compound
Resource: https://rummageo.com/

Up-regulated or higher (12):
BCAP29, C10orf105, IVNS1ABP, OR1L1, PDHB, POLR1B, PSMA3, PSMA4, PUM3, SAA2, SCLT1, UFD1

Down-regulated or lower (13):
- KIAA1671 (KIAA1671)
- CASC3 (CASC3 exon junction complex subunit)
- MARK2 (microtubule affinity regulating kinase 2)
- UGT1A3 (UDP glucuronosyltransferase family 1 member A3)
- SMIM44 (small integral membrane protein 44)
- RNASE12 (ribonuclease A family member 12 (inactive))
- KDM7A (lysine demethylase 7A)
- HOXA11 (homeobox A11)
- BHLHE41 (basic helix-loop-helix family member e41)
- CLDN24 (claudin 24)
- RAB44 (RAB44, member RAS oncogene family)
- VPREB3 (V-set pre-B cell surrogate light chain 3)
- FSTL3 (follistatin like 3)

Set: GSE131640 2 V 3 PROGESTERONE HUMAN
Study: GSE131640
